cycloserine-6782
Homo sapiens, Harmonizome dataset CMAP Signatures of Differentially Expressed Genes for Small Molecules

Set type: small molecule perturbation
Association: gene-small molecule associations by differential expression of gene following small molecule perturbation
Measurement: gene expression by microarray

Increased expression (99):
KIR2DS4, FUT6, TGFBR1, SAYSD1, APBB2, FOXG1, GLRX3, SLC12A8, ZNF493, ALCAM, SLC11A1, PCDHA9, ZNF862, FUT7, PIDD1, FSCN1, POU5F1B, NT5DC3, GALNT3, GLB1L, OASL, ASAP3, SLC15A1, MSR1, MINK1,
ABCA2, RALGAPA1, BMP2K, FSTL1, HROB, B3GNT4, MTMR7, ATP2B2, SLN, WFDC2, PPARD, MYLK, STAT2, FXYD1, FABP3, KCNJ5, DUSP13B, WASL, PLCB1, USP46, DNAJB5, BCL2L10, ANGEL2, GUK1, FLNC,
PAICS, SLC14A2, CES1, LILRB3, TLR2, PLXND1, EDN3, LYL1, RNF122, SPN, KCNK12, KRT83, EIF4E2, TMEM63A, SENP5, GRM1, EPHB2, EFEMP2, SLC24A1, ATP2A2, ARHGAP26, PRKCA, SDHB, COL4A2, F5,
SF3A2, SFRP4, ERG, PPP1R9A, SEC14L5, TNFRSF13B, C1orf54, ODAD2, BTBD2, GFER, GLIPR1, GSAP, PPP1R17, IKBKE, PCDHGA8, BAAT, KIDINS220, GEMIN7, LZTS3, NR0B2, GAB1, FOLR3, HPX, OTOR

Decreased expression (98):
- RNF2 (ring finger protein 2)
- LYPLA2P1 (LYPLA2 pseudogene 1)
- SERTAD3 (SERTA domain containing 3)
- CAMKMT (calmodulin-lysine N-methyltransferase)
- PPP3R1 (protein phosphatase 3 regulatory subunit B, alpha)
- ARID3B (AT-rich interaction domain 3B)
- LYRM9 (LYR motif containing 9)
- SLC26A2 (solute carrier family 26 member 2)
- ZNF696 (zinc finger protein 696)
- LYPD3 (LY6/PLAUR domain containing 3)
- IRF6 (interferon regulatory factor 6)
- GAMT (guanidinoacetate N-methyltransferase)
- RIPK4 (receptor interacting serine/threonine kinase 4)
- SIRAL2 (SIR2 antiphage like 2)
- PROS1 (protein S)
- C14orf93 (chromosome 14 open reading frame 93)
- KLHL27 (kelch like family member 27)
- BGLAP (bone gamma-carboxyglutamate protein)
- CBR4 (carbonyl reductase 4)
- GID4 (GID complex subunit 4 homolog)
- CDT1 (chromatin licensing and DNA replication factor 1)
- TMUB2 (transmembrane and ubiquitin like domain containing 2)
- USP27X (ubiquitin specific peptidase 27 X-linked)
- NIPSNAP2 (nipsnap homolog 2)
- IRF9 (interferon regulatory factor 9)
- ETAA1 (ETAA1 activator of ATR kinase)
- NDRG4 (NDRG family member 4)
- ZNF329 (zinc finger protein 329)
- STEEP1 (STING1 ER exit protein 1)
- ARHGEF26 (Rho guanine nucleotide exchange factor 26)
- SLC38A12 (solute carrier family 38 member 12)
- ATF3 (activating transcription factor 3)
- VPS54 (VPS54 subunit of GARP complex)
- ZNF442 (zinc finger protein 442)
- MAP6D1 (MAP6 domain containing 1)
- SGSH (N-sulfoglucosamine sulfohydrolase)
- HGSNAT (heparan-alpha-glucosaminide N-acetyltransferase)
- F8 (coagulation factor VIII)
- RLN2 (relaxin 2)
- E2F8 (E2F transcription factor 8)
- RPAP1 (RNA polymerase II associated protein 1)
- ZNF408 (zinc finger protein 408)
- ZBTB39 (zinc finger and BTB domain containing 39)
- NIPAL2 (NIPA like domain containing 2)
- SLC25A44 (solute carrier family 25 member 44)
- TMEM53 (transmembrane protein 53)
- NDE1 (nudE neurodevelopment protein 1)
- LPCAT3 (lysophosphatidylcholine acyltransferase 3)
- TEDC2 (tubulin epsilon and delta complex 2)
- CAPG (capping actin protein, gelsolin like)
- LINC00115 (long independently transcribed non-coding RNA 115)
- CCZ1B (CCZ1B vacuolar protein trafficking and biogenesis associated)
- ABTB2 (ankyrin repeat and BTB domain containing 2)
- BBS7 (Bardet-Biedl syndrome 7)
- TRAPPC2 (trafficking protein particle complex subunit 2)
- DDX43 (DEAD-box helicase 43)
- MC1R (melanocortin 1 receptor)
- KDM5C (lysine demethylase 5C)
- KPTN (kaptin, actin binding protein)
- FXN (frataxin)
- SAMHD1 (SAM and HD domain containing deoxynucleoside triphosphate triphosphohydrolase 1)
- CDC73 (cell division cycle 73)
- ZNF516 (zinc finger protein 516)
- GRB7 (growth factor receptor bound protein 7)
- MNX1 (motor neuron and pancreas homeobox 1)
- IL15RA (interleukin 15 receptor subunit alpha)
- ZNF280D (zinc finger protein 280D)
- SLC36A1 (solute carrier family 36 member 1)
- DSCAM (DS cell adhesion molecule)
- USP6NL (USP6 N-terminal like)
- ZNF675 (zinc finger protein 675)
- CILK1 (ciliogenesis associated kinase 1)
- IFT22 (intraflagellar transport 22)
- TSPAN15 (tetraspanin 15)
- NPIPB15 (nuclear pore complex interacting protein family member B15)
- FA2H (fatty acid 2-hydroxylase)
- MED15 (mediator complex subunit 15)
- CDK20 (cyclin dependent kinase 20)
- FHIP2B (FHF complex subunit HOOK interacting protein 2B)
- TPST1 (tyrosylprotein sulfotransferase 1)
- GMEB1 (glucocorticoid modulatory element binding protein 1)
- DNAJC3 (DnaJ heat shock protein family (Hsp40) member C3)
- EXOC2 (exocyst complex component 2)
- PRODH (proline dehydrogenase 1)
- FLCN (folliculin)
- JMJD4 (jumonji domain containing 4)
- KIAA0894
- GAB2 (GRB2 associated binding protein 2)
- ADPRM (ADP-ribose/CDP-alcohol diphosphatase, manganese dependent)
- NDUFAF7 (NADH:ubiquinone oxidoreductase complex assembly factor 7)
- FMO4 (flavin containing dimethylaniline monoxygenase 4)
- PLD2 (phospholipase D2)
- ZNF35 (zinc finger protein 35)
- APOBEC3B (apolipoprotein B mRNA editing enzyme catalytic subunit 3B)
- RNF126P1 (ring finger protein 126 pseudogene 1)
- CORT (cortistatin)
- ENTREP1 (endosomal transmembrane epsin interactor 1)
- MOGS (mannosyl-oligosaccharide glucosidase)
